BE-45-XA42_1uM
Homo sapiens, Harmonizome dataset NIBR DRUG-seq U2OS MoA Box Gene Expression Profiles

Dose=1uM, 4-[[2-[[4-[[[(Adamantane-1-yl)acetyl]amino]acetyl]piperazine-1-yl]methyl]phenoxy]methyl]benzoic acid methyl ester, Niemann-Pick C1 inhibitor targeting NPC1 (Novartis, 71254944)

Link: https://pubchem.ncbi.nlm.nih.gov/compound/71254944
Set type: drug perturbation
Association: gene-drug perturbation associations by differential expression of gene following drug perturbation
Measurement: gene expression by RNA-seq

Increased expression (23):
- APRT (adenine phosphoribosyltransferase)
- RPLP2 (ribosomal protein lateral stalk subunit P2)
- SCD (stearoyl-CoA desaturase)
- LOC112694756 (uncharaterized LOC112694756)
- QPRT (quinolinate phosphoribosyltransferase)
- FDPS (farnesyl diphosphate synthase)
- GSTP1 (glutathione S-transferase pi 1)
- IL6 (interleukin 6)
- S100A6 (S100 calcium binding protein A6)
- FASN (fatty acid synthase)
- RPS11 (ribosomal protein S11)
- FADS2 (fatty acid desaturase 2)
- PRDX5 (peroxiredoxin 5)
- TNNI3 (troponin I3, cardiac type)
- SCAND1 (SCAN domain containing 1)
- RPL8 (ribosomal protein L8)
- PGP (phosphoglycolate phosphatase)
- PLIN5 (perilipin 5)
- PHPT1 (phosphohistidine phosphatase 1)
- TNNT1 (troponin T1, slow skeletal type)
- UQCC3 (ubiquinol-cytochrome c reductase complex assembly factor 3)
- FAU (FAU ubiquitin like and ribosomal protein S30 fusion)
- ERG28 (ergosterol biosynthesis 28 homolog)

Decreased expression (8):
- LCAT (lecithin-cholesterol acyltransferase)
- CNOT8 (CCR4-NOT transcription complex subunit 8)
- ATG7 (autophagy related 7)
- BFAR (bifunctional apoptosis regulator)
- RNF141 (ring finger protein 141)
- SPARC (secreted protein acidic and cysteine rich)
- GRPEL2 (GrpE like 2, mitochondrial)
- FOXK1 (forkhead box K1)
